LJP005 MDAMB231 3H-LDN-193189-10
Homo sapiens, Enrichr library LINCS L1000 Chem Pert

Set type: genes differentially expressed after treatment with a drug or compound
Resource: https://clue.io/

Up-regulated or higher (108):
- ANOS1 (anosmin 1)
- ZC3H12A (zinc finger CCCH-type containing 12A)
- PLK2 (polo like kinase 2)
- HOXA5 (homeobox A5)
- BHLHE40 (basic helix-loop-helix family member e40)
- MCL1 (MCL1 apoptosis regulator, BCL2 family member)
- SOD2 (superoxide dismutase 2)
- MAOA (monoamine oxidase A)
- JUNB (JunB proto-oncogene, AP-1 transcription factor subunit)
- FOSB (FosB proto-oncogene, AP-1 transcription factor subunit)
- JUN (Jun proto-oncogene, AP-1 transcription factor subunit)
- IL6 (interleukin 6)
- TSC22D2 (TSC22 domain family member 2)
- ACKR3 (atypical chemokine receptor 3)
- DDIT4 (DNA damage inducible transcript 4)
- CXCL1 (C-X-C motif chemokine ligand 1)
- ASS1 (argininosuccinate synthase 1)
- CDH1 (cadherin 1)
- NUPR1 (nuclear protein 1, transcriptional regulator)
- TMEM100 (transmembrane protein 100)
- ADH1B (alcohol dehydrogenase 1B (class I), beta polypeptide)
- CDKN1A (cyclin dependent kinase inhibitor 1A)
- CXCL8 (C-X-C motif chemokine ligand 8)
- MAFF (MAF bZIP transcription factor F)
- FOS (Fos proto-oncogene, AP-1 transcription factor subunit)
- INHBA (inhibin subunit beta A)
- CXCL3 (C-X-C motif chemokine ligand 3)
- ZSCAN18 (zinc finger and SCAN domain containing 18)
- CCNL1 (cyclin L1)
- ATF3 (activating transcription factor 3)
- APOLD1 (apolipoprotein L domain containing 1)
- DLX2 (distal-less homeobox 2)
- IER5 (immediate early response 5)
- IER3 (immediate early response 3)
- MT1M (metallothionein 1M)
- APOC1 (apolipoprotein C1)
- ADAMTS1 (ADAM metallopeptidase with thrombospondin type 1 motif 1)
- IL1R1 (interleukin 1 receptor type 1)
- KLF10 (KLF transcription factor 10)
- SCD5 (stearoyl-CoA desaturase 5)
- NFKBIA (NFKB inhibitor alpha)
- EGR1 (early growth response 1)
- PTGS2 (prostaglandin-endoperoxide synthase 2)
- MYC (MYC proto-oncogene, bHLH transcription factor)
- CFD (complement factor D)
- CCN2 (cellular communication network factor 2)
- SIK1 (salt inducible kinase 1)
- CCL20 (C-C motif chemokine ligand 20)
- HES1 (hes family bHLH transcription factor 1)
- KLF4 (KLF transcription factor 4)
- TNIP1 (TNFAIP3 interacting protein 1)
- KLF9 (KLF transcription factor 9)
- CD55 (CD55 molecule (Cromer blood group))
- C7 (complement C7)
- NR4A2 (nuclear receptor subfamily 4 group A member 2)
- LDLR (low density lipoprotein receptor)
- DUSP1 (dual specificity phosphatase 1)
- ZNF331 (zinc finger protein 331)
- NFIL3 (nuclear factor, interleukin 3 regulated)
- HMGCS1 (3-hydroxy-3-methylglutaryl-CoA synthase 1)
- CXCL2 (C-X-C motif chemokine ligand 2)
- DUSP5 (dual specificity phosphatase 5)
- SAT1 (spermidine/spermine N1-acetyltransferase 1)
- FABP4 (fatty acid binding protein 4)
- KLF6 (KLF transcription factor 6)
- HBEGF (heparin binding EGF like growth factor)
- PER1 (period circadian regulator 1)
- IGFBP3 (insulin like growth factor binding protein 3)
- TIPARP (TCDD inducible poly(ADP-ribose) polymerase)
- APOE (apolipoprotein E)
- COL14A1 (collagen type XIV alpha 1 chain)
- PPP1R15A (protein phosphatase 1 regulatory subunit 15A)
- ICAM1 (intercellular adhesion molecule 1)
- AREG (amphiregulin)
- EFEMP1 (EGF-like fibulin extracellular matrix protein 1)
- INSIG1 (insulin induced gene 1)
- TFRC (transferrin receptor)
- NPC1 (NPC intracellular cholesterol transporter 1)
- RGS1 (regulator of G protein signaling 1)
- S100A10 (S100 calcium binding protein A10)
- LEPR (leptin receptor)
- GDF15 (growth differentiation factor 15)
- PDE4B (phosphodiesterase 4B)
- STOM (stomatin)
- MGP (matrix Gla protein)
- GEM (GTP binding protein overexpressed in skeletal muscle)
- TSC22D3 (TSC22 domain family member 3)
- ACKR1 (atypical chemokine receptor 1 (Duffy blood group))
- NR4A1 (nuclear receptor subfamily 4 group A member 1)
- TNFAIP3 (TNF alpha induced protein 3)
- MT1X (metallothionein 1X)
- RGS2 (regulator of G protein signaling 2)
- JUND (JunD proto-oncogene, AP-1 transcription factor subunit)
- CYLD (CYLD lysine 63 deubiquitinase)
- EGR3 (early growth response 3)
- PTGER4 (prostaglandin E receptor 4)
- CEBPD (CCAAT enhancer binding protein delta)
- BIRC3 (baculoviral IAP repeat containing 3)
- HBB (hemoglobin subunit beta)
- GADD45B (growth arrest and DNA damage inducible beta)
- KLF2 (KLF transcription factor 2)
- BTG2 (BTG anti-proliferation factor 2)
- NR4A3 (nuclear receptor subfamily 4 group A member 3)
- GADD45A (growth arrest and DNA damage inducible alpha)
- ZFP36 (ZFP36 zinc finger CCCH-type)
- GATA3 (GATA binding protein 3)
- LIF (LIF interleukin 6 family cytokine)
- IER2 (immediate early response 2)

Down-regulated or lower (39):
- KRT19 (keratin 19)
- FZD7 (frizzled class receptor 7)
- NUP62 (nucleoporin 62)
- ACSL5 (acyl-CoA synthetase long chain family member 5)
- RIN2 (Ras and Rab interactor 2)
- NR2F2 (nuclear receptor subfamily 2 group F member 2)
- ZNF22 (zinc finger protein 22)
- ACTN1 (actinin alpha 1)
- PARP2 (poly(ADP-ribose) polymerase 2)
- CREB1 (cAMP responsive element binding protein 1)
- CDC42 (cell division cycle 42)
- SPRED2 (sprouty related EVH1 domain containing 2)
- CCNA2 (cyclin A2)
- PBX1 (PBX homeobox 1)
- ADORA2B (adenosine A2b receptor)
- AMPD3 (adenosine monophosphate deaminase 3)
- GJA1 (gap junction protein alpha 1)
- TXLNA (taxilin alpha)
- ALOX5 (arachidonate 5-lipoxygenase)
- ANXA3 (annexin A3)
- BAG3 (BAG cochaperone 3)
- CCNF (cyclin F)
- TCN1 (transcobalamin 1)
- NET1 (neuroepithelial cell transforming 1)
- SUV39H1 (SUV39H1 histone lysine methyltransferase)
- NPY (neuropeptide Y)
- CDC42EP3 (CDC42 effector protein 3)
- CEACAM1 (CEA cell adhesion molecule 1)
- PKM (pyruvate kinase M1/2)
- IFI16 (interferon gamma inducible protein 16)
- DKK1 (dickkopf Wnt signaling pathway inhibitor 1)
- SLC16A3 (solute carrier family 16 member 3)
- LTF (lactotransferrin)
- CBR3 (carbonyl reductase 3)
- SERPINA1 (serpin family A member 1)
- CYB5R2 (cytochrome b5 reductase 2)
- USP1 (ubiquitin specific peptidase 1)
- TACSTD2 (tumor associated calcium signal transducer 2)
- IPO7 (importin 7)
